# BRD-A19037878_trichostatin A_VCAP_24.0_h_10.0_um

Organism: Homo sapiens
Source: Harmonizome dataset LINCS L1000 CMAP Signatures of Differentially Expressed Genes for Small Molecules
Set type: small molecule perturbation
Association: gene-small molecule associations by differential expression of gene following small molecule perturbation
Measurement: gene expression by L1000 assay

Increased expression (467):
SLC7A7 KANK1 ISYNA1 HPCAL1 LGALS3 IFI30 KCNN3 SPINK2 SOX4 TAX1BP1 HSPA6 LYZ PRKCI HSPA2 KCNJ16 TSPAN4 IGKV4-1 WDR47 ATP1B1 HBB STK38L RBP4 MT2A NCAM1 IGKV3-20
CYB5R1 CHMP1B GSTP1 UGT2A3 GMDS QPCT CD24 SPTAN1 VNN1 TMEM176B TENT5A NAGK WFDC1 PPP1R2 MYBL1 RUNX1T1 BMP2 CAPG MTHFD2 DNM1 PBXIP1 RAE1 VAMP1 DAB2 RTN3
PIK3R1 OAT GLUL SLC31A2 SRD5A1 FDFT1 RGS2 CITED2 PDE4B DDX17 PDZK1 IGLJ3 EZR H2AC11 RCBTB2 AGT CCND3 KLHL21 TPSAB1 CST3 STXBP1 EGLN3 ID2 ABCF3 TM6SF1
FCER1G KYNU TGFB1 INSIG1 GLA ZNF423 SRGN PCSK5 PKM RNMT NAT1 SLC7A5 REEP1 MAGEB2 RAB31 HLA-DQA1 TCL1A NELL2 AKR1B1 TMEM63A TSPAN13 DMD IGHM DEFA4 KLHL24
MAGEA3 UCHL1 STX1A C3 C6orf62 SOX9 TRIL CYP1A1 FOSB AFP NFATC3 SMYD2 HCCS POP5 DDAH2 CALM1 HECA GRN MEG3 TSPYL2 TNC LTBP1 SKIC8 XIST WIPI1
LOC100272216 TIMP4 SERPINA5 H2AC6 PFKFB3 EPHA3 ATP6V1C1 TF SGK1 CCL20 HEY1 RIOK3 SIRPA STC1 FXYD6 ALDOB FGFR4 INA CAV2 DAXX FBXO2 MAPKAPK2 SCG5 H2BC21 SLC17A7
ITM2A ZFP36 SOD2 BAMBI EREG FGF2 TKTL1 SKAP2 ERBB4 ID1 PDE6D ID3 IDI1 COL15A1 OLFM1 IL32 FN1 HOXC10 GPRC5A MAP1LC3B MICB PNMA1 LGALS2 SERPINE2 MAOB
PRPF4 MAST3 MS4A3 JAK1 FGD6 BLVRB YKT6 RRAGC HSPB8 IGKV1-5 PBX1 IER2 CSRNP2 PHLDA2 LTF ARHGEF18 NPC1 PLA2G15 ALB TUFT1 AMDHD2 PPP1R15A SH3BGRL DMXL2 MMP9
MPP1 STOM YPEL5 TPSB2 OS9 THBD RHOB KRT15 NDNF PLAUR DHRS2 PIP4K2C HOMER3 TUBB2B CHI3L1 FBXW2 RGS13 PTGDS VAMP3 CDKN1C CREB3L2 ALDOA PALLD DNAJB1 TUBB2A
KRT81 RHOBTB3 VIM ADA2 SCGB1D2 KLF4 H3C10 PLCB1 NAT8 NLRP2 PLAU APOD SLC2A5 ITM2C BTG2 GSN EFEMP1 FAM107A EAF2 VAT1 RPS6KA1 GSDMB GCH1 MAN2B1 VCAM1
PLPP3 IL2RG IGHD ACSL3 H1-2 PDE4DIP COL14A1 GMCL1 TFAP2B PPP1R3C CA2 STAT1 NEB LSG1 AKAP12 ZYX ADA SLC27A6 CA4 ID4 ENC1 PLBD1 GLRX PMP22 PCDH9
SNX11 SORBS1 FABP1 AKR1C1 COXFA4L2 CADM1 ABCA7 CCN2 PRKD3 CXCL9 ALDH4A1 CDK5RAP3 SERPINB1 DSE SLC25A4 ADAMDEC1 ADD3 MIR22HG SERPINI1 SLC38A1 RAB29 ANKMY2 EPAS1 RUNX3 NDRG2
CSRP1 FGFR3 ICAM1 CKM HMGCS1 HSPA1A MID1 NBPF10 C3AR1 FABP7 PIK3R3 AREG GADD45B RBM38 S100A8 PEG3 CA1 S100A9 CLU RAD9A SST RASGRP1 G0S2 NEU1 PDP1
DDIT4 NRCAM TIGAR CRISPLD2 MT1H CD74 PHLDA1 NEBL SEPHS2 GALNT6 ACLY FUCA1 COMP H2BC8 MT1F SAT1 PGGHG BRD4 MAPRE2 BRD2 PTHLH WNT5A SLC6A8 STX7 MT1X
TPP1 NQO2 1060P11.3 SGCE CPS1 TRAPPC3 GFPT2 CYP1B1 S100A12 FOXO4 KLF5 NTRK2 FOXC1 CHKA SCGB2A2 RETREG1 CCND2 EFHD1 ZBTB18 FABP4 MAFB CMTR1 KCTD13 MAPT MCL1
ATF3 PTN HES1 CD59 ENAH CSRP2 OLFM4 PIN1 RGCC CES2 CHI3L2 TFRC KIF14 JAG1 KRT17 GAS7 NSFL1C PIP5K1B PIK3CD IER5 ARMCX1 ATP6V1D PLIN2 HMOX1 PCK1
TCN1 ZMAT3 CFD COL9A3 PNP DNAJC6 RMC1 CSTA NFKBIB DGKZ SWAP70 DPP8 CTSA ZNF331 EMP1 ANXA2 TPPP3 GM2A STK17A NOSIP PDPK1 CCNB1IP1 ADM H2BC5 GNAI2
FXYD2 SDC4 TCF4 IGKC IGL CD55 MLF1 RNF114 MARCKSL1 AKAP8L GATM TTC3 FTH1 IQCK RAB11FIP1 RIMS3 COPA MNDA CAV1 RNASE3 PRKAR2B PEG10 NEAT1 CAPN3 IGLV3-19
KCTD12 GPS2 DKFZP586I1420 MT1G MMP3 UCP2 ABCC6 ATP6V1E1 RNASE2 CDKN1A CCNG2 IFT122 CLC ALDOC PDGFRL BZW2 CCDC28A

Decreased expression (554):
IGFBP3 PRDX4 IFITM2 DCXR TUG1 SRSF7 RBMX XPO1 EPCAM ECM1 WEE1 GALNT7 AKR1C2 CNOT9 TRIM14 SLC25A37 CD81 AGTR1 DLGAP5 CTBP2 NIT2 ITGA4 MMP7 DNPH1 TMPO
SPDEF COL6A3 RAB25 BEX4 MCCC2 ESR1 HSD17B6 CDK1 PDLIM5 LSM5 HMMR ATP2C1 CDK4 HSPA8 NUP50 GTSE1 ELOVL1 ADGRF5 RAP1GAP SYPL1 CYC1 PTPN13 EIF5A C5orf15 PRR7
GPX1 DCN RGS5 IRS2 PTGIS PPP3CA HGSNAT DUT LAMC1 TIMM13 USP3 PDGFA CD69 WDR43 TRIM8 PAICS TOP2A GUCY1A1 FIS1 SSR4 PWP1 TACC3 NUP210 TPX2 DDX21
KIF2C ECHDC2 COMT ALDH1A1 DKK1 AMACR ARL6IP1 SEMA5A CRISP3 CCNI UQCR10 FLOT2 FGB GLUD1 RAD23B TBL1X FAM13A SLC7A11 VPS28 EPB41L4B SLC27A2 MRPL3 PPIB CCNB2 SPARCL1
CD200 GABPB1 PCSK6 P4HTM BDH1 SMC4 SET TIMM9 PGAM1 FOLH1B HIGD2A SLC39A4 RPL38 RPS4Y1 FGG GBE1 FZD6 SUV39H1 HMGB2 BPIFA1 SLC7A1 NUP62 ST6GAL1 PRC1 SYNGR2
NPY1R DYNLT3 CNDP2 KRT18 ELOVL6 SELENOP PDIA6 C1QBP CCND1 RANBP1 COX6C MAP3K5 NPM1 TYMS PIMREG NUP58 SLCO1B3 A2M UBE2C FOXA1 OLFML3 NSD2 PXMP2 RCC1 ALCAM
HLA-F PCLAF EID1 PTTG1 MLPH TLK1 WWP1 PCP4 IL1R1 SUMO2 NIBAN1 PRDX2 RAB13 MTDH RAN LEF1 REXO2 AKT1 CCNA2 ATP8A1 TM4SF1 MGST2 CAPNS1 FCGBP SLC44A4
NPDC1 HMGB1 NBN HPGD ZMYND8 ITGB5 ZMYM2 MED13L PUF60 RBM47 PSCA COL6A2 WFDC2 ACSL1 NDUFA3 UBE2E1 RPL14 COBLL1 IRAK1 PDZRN3 DEPDC1 IFITM3 DHRS7 PLPP1 TCIM
MRPL57 COL1A2 LOXL1 MRPL12 COL5A2 DECR1 KIF4A APOBEC3B HNRNPAB TFPI2 CKAP4 FOLH1 CTBP1 PTP4A3 DNAJC12 ALG5 RPL37A SCCPDH ZNF532 GOLM1 TLCD3A DKC1 NR2F2 NMU SLC35F2
ASCL1 CBR3 CENPN HSPD1 SORD GPI TST RRM2 OBSL1 PRPS2 CNPY2 MME RAB40B F3 GSE1 IGFBP7 RNH1 FKBP11 ACAT1 POLR2I CDK19 LAMB1 TPBG ARHGDIA TMPRSS2
AKAP1 HOXC6 GTF3A LYPLA1 ANKRD10 CNN3 TACC2 GSTZ1 BIRC5 SIAH2 LAT2 ACACA CDC42 IDO1 KLK3 USP7 APRT SGPL1 PCCB FJX1 TXN MAFF RGS10 CEP55 ABCC4
PSD3 NCOA4 MZT2B PDHX SLC39A8 MPST ARHGDIB OXCT1 PTPRN2 CDC20 MTA1 PLA1A CTSZ PCDH7 NCOA2 SORBS3 PDIA3 GLOD4 TBCB HLA-C FAM120A FOXM1 KIF20A TRIP13 STAG2
KLK2 NID1 CENPA UCK2 FST STK39 LUC7L3 PPP1CB ADIRF TPM1 PON2 FABP5 CELF2 HNRNPH1 HLA-B PBX3 AKR1B10 BUB1 N4BP2L1 SFRP1 LAMA3 ZMIZ1 TMEM97 AKR1C3 LY6E
IMPDH2 HSD17B11 EBP ADH1C RAMP1 OXTR MGAT4B GUCY1B1 MYO5C RSL1D1 ADI1 SPON2 KRAS MDK DPYD SPON1 DCTD ST14 PHGDH EEF1D GINS2 ANXA7 F12 SMARCA2 KPNB1
MYH10 ALDH1A3 WSB2 MSMB PRKD1 ANXA5 HELLS LAPTM4B GSTT1 FARP1 IGFBP2 MUC16 ANK3 RPS11 FXYD3 ST7 MYRIP MTSS1 TNPO1 CTNND1 MRPS2 NDUFB11 PRDX3 CDH11 COL3A1
DPP4 LAPTM5 GBP1 AMMECR1 YBX3 F5 IFI16 NSMAF USP22 ALDH3A1 FASN RBBP4 KCNN2 MAPK13 VDAC1 OGT NPTX2 MYC COLEC12 PLS3 SOX11 STAT6 NME4 DHCR24 MZT2A
ATP5MC2 SAMSN1 MXRA5 DEGS1 CX3CR1 ARNT2 HOXA5 TGM2 SUCLG2 CYP39A1 ARG2 CXCL14 CANX HDGF MMADHC MRPL23 PSMB8 NME1 FCER1A PLA2G2A RARRES1 AMD1 SPR SFTPA2 BCHE
CENPF ACP3 SMS BASP1 TARP CNIH1 AGR2 PRNP SEPTIN9 HOXA10 OGFOD3 CEACAM5 CDC25A PYCR1 NKX3-1 CKS2 SPINK1 UBE3B HPRT1 MFAP2 KEAP1 ATP6V0E2 PLK1 POSTN HNRNPD
NMI FAM111A IFIT1 HOMER2 KLK5 NHP2 CCNB1 NPY MYO6 ATP5ME MCM5 ATF5 TXNDC15 REPIN1 RDH11 TUSC3 GDF15 ZBTB10 UAP1 CD99 TDO2 ROBO1 CP DLC1 BEX3
CDH1 LMNB1 PLAC8 MKI67 COL6A1 SFXN1 LGALS3BP XBP1 EIF4E2 FAS TACSTD2 LDHB HNRNPA3 ARHGAP6 FSTL1 NDUFB1 CCT3 HOXB2 LIMS1 H2AZ1 RCN1 CDK2AP1 PDGFC LBP LRIG1
GLB1L2 DDX3Y IGF1R HLA-G CDC25B ARL6IP5 PGC YWHAE SINHCAF STEAP1 MRPL15 GNAS EIF1AY ANP32B FAM216A TSPAN8 AHNAK2 ASPM SRSF5 METTL9 ZNF652 NETO2 GABRP IGF1 TP53
HOPX ZWINT SLC19A1 EGFL6 MAOA HINT1 TM9SF3 THBS2 MCM2 SMARCA4 CDKN1B FGF13 DLG5 CDCA3 G3BP1 PPP1R9A FANCI PCBD1 RBP1 ABHD2 RPN1 PLAGL1 CDC42BPA GAD1 TFPI
TNFRSF11B IFITM1 PTMA BAZ1A
